Set: CPC017 SKB 24H-BRD-A95445494-10.0
Species: Homo sapiens
Database: Enrichr library LINCS L1000 Chem Pert
Set type: genes differentially expressed after treatment with a drug or compound
Resource: https://clue.io/

Up-regulated or higher (72):
AAGAB, APBB2, ARHGAP32, ARHGAP33, ASS1, AXIN1, CACNA1I, CASP1, CD63, CLEC7A, CNOT3, DTNA, EIF5A, ERC2, GNL3L, GSN, HAVCR1, HBB, HSP90B1, HYAL4, IL12A, IL6ST, ITIH3, JPT2, KIF5C,
L1CAM, NQO2, NUCB2, PDE4DIP, PEA15, PLP1, PLP2, PLS3, PLSCR2, PLXDC1, PLXNA1, PLXNB1, PODNL1, PODXL, POLR1C, POLR3F, PPFIBP2, PPIA, PPP2R5B, PRX, PTPN6, RFPL2, RFX1, RHOV, RIMS2,
RNASEH2A, RPL18, RPL31, SERPINB3, SIKE1, SLC22A1, SLC29A1, SLC30A10, SLC38A6, SLC38A7, SLC3A2, SNAPC3, SOD2, SPINK2, SRC, SRPK3, SSTR3, TCP10L3, TIMELESS, ZNF329, ZNF821, ZWILCH

Down-regulated or lower (117):
- CHRNG (cholinergic receptor nicotinic gamma subunit)
- MAPKBP1 (mitogen-activated protein kinase binding protein 1)
- RBM6 (RNA binding motif protein 6)
- ABCF3 (ATP binding cassette subfamily F member 3)
- BCAS3 (BCAS3 microtubule associated cell migration factor)
- EHMT1 (euchromatic histone lysine methyltransferase 1)
- BRCA2 (BRCA2 DNA repair associated)
- DYRK2 (dual specificity tyrosine phosphorylation regulated kinase 2)
- SSBP2 (single stranded DNA binding protein 2)
- HIKESHI (heat shock protein nuclear import factor hikeshi)
- TSC22D3 (TSC22 domain family member 3)
- CREB1 (cAMP responsive element binding protein 1)
- NR2F6 (nuclear receptor subfamily 2 group F member 6)
- APOOL (apolipoprotein O like)
- SGF29 (SAGA complex associated factor 29)
- HMBS (hydroxymethylbilane synthase)
- ACAN (aggrecan)
- ETV1 (ETS variant transcription factor 1)
- AZGP1 (alpha-2-glycoprotein 1, zinc-binding)
- ERAP1 (endoplasmic reticulum aminopeptidase 1)
- UBR7 (ubiquitin protein ligase E3 component n-recognin 7)
- USP1 (ubiquitin specific peptidase 1)
- DDX28 (DEAD-box helicase 28)
- ARID4B (AT-rich interaction domain 4B)
- CHD3 (chromodomain helicase DNA binding protein 3)
- HDC (histidine decarboxylase)
- H2BC8 (H2B clustered histone 8)
- LINC00588 (long independently transcribed non-coding RNA 588)
- CD55 (CD55 molecule (Cromer blood group))
- ATP2C1 (ATPase secretory pathway Ca2+ transporting 1)
- FSTL3 (follistatin like 3)
- RBM15B (RNA binding motif protein 15B)
- ELK4 (ETS transcription factor ELK4)
- CORO1A (coronin 1A)
- ST3GAL6 (ST3 beta-galactoside alpha-2,3-sialyltransferase 6)
- PROM1 (prominin 1)
- APOC4 (apolipoprotein C4)
- ASH1L (ASH1 like histone lysine methyltransferase)
- CALCRL (calcitonin receptor like receptor)
- ZSCAN12 (zinc finger and SCAN domain containing 12)
- CERS4 (ceramide synthase 4)
- COLGALT2 (collagen beta(1-O)galactosyltransferase 2)
- ITGB3 (integrin subunit beta 3)
- TOX4 (TOX high mobility group box family member 4)
- BIRC2 (baculoviral IAP repeat containing 2)
- CDHR1 (cadherin related family member 1)
- NPBWR2 (neuropeptides B and W receptor 2)
- GABRG2 (gamma-aminobutyric acid type A receptor subunit gamma2)
- ACAP1 (ArfGAP with coiled-coil, ankyrin repeat and PH domains 1)
- ASPH (aspartate beta-hydroxylase)
- ASMT (acetylserotonin O-methyltransferase)
- PCLAF (PCNA clamp associated factor)
- C6orf62 (chromosome 6 open reading frame 62)
- CCDC106 (coiled-coil domain containing 106)
- CDK2 (cyclin dependent kinase 2)
- HADHA (hydroxyacyl-CoA dehydrogenase trifunctional multienzyme complex subunit alpha)
- ADCY2 (adenylate cyclase 2)
- CD163 (CD163 molecule)
- ACAT2 (acetyl-CoA acetyltransferase 2)
- CACNB1 (calcium voltage-gated channel auxiliary subunit beta 1)
- ACOX1 (acyl-CoA oxidase 1)
- ZSCAN16 (zinc finger and SCAN domain containing 16)
- PTK2B (protein tyrosine kinase 2 beta)
- ATP2B3 (ATPase plasma membrane Ca2+ transporting 3)
- DBP (D-box binding PAR bZIP transcription factor)
- DSP (desmoplakin)
- ARHGAP35 (Rho GTPase activating protein 35)
- MNAT1 (MNAT1 component of CDK activating kinase)
- HNRNPH2 (heterogeneous nuclear ribonucleoprotein H2)
- ERLIN1 (ER lipid raft associated 1)
- IKBKB (inhibitor of nuclear factor kappa B kinase subunit beta)
- NUP133 (nucleoporin 133)
- GPAA1 (glycosylphosphatidylinositol anchor attachment 1)
- QTGAL (queuosine-tRNA galactosyltransferase)
- GFPT1 (glutamine--fructose-6-phosphate transaminase 1)
- CGGBP1 (CGG triplet repeat binding protein 1)
- RAB27A (RAB27A, member RAS oncogene family)
- B4GALT7 (beta-1,4-galactosyltransferase 7)
- ATXN10 (ataxin 10)
- BICD2 (BICD cargo adaptor 2)
- PLK1 (polo like kinase 1)
- BABAM2 (BRISC and BRCA1 A complex member 2)
- LAMA3 (laminin subunit alpha 3)
- BBLN (bublin coiled coil protein)
- DDX19A (DEAD-box helicase 19A)
- NR0B2 (nuclear receptor subfamily 0 group B member 2)
- IKBKE (inhibitor of nuclear factor kappa B kinase subunit epsilon)
- APOB (apolipoprotein B)
- RAP1GAP (RAP1 GTPase activating protein)
- TOMM70 (translocase of outer mitochondrial membrane 70)
- CCL5 (C-C motif chemokine ligand 5)
- FMO2 (flavin containing dimethylaniline monoxygenase 2)
- APOD (apolipoprotein D)
- GUF1 (GTP binding elongation factor GUF1)
- ARAP2 (ArfGAP with RhoGAP domain, ankyrin repeat and PH domain 2)
- BRD3OS (BRD3 opposite strand)
- ZZEF1 (zinc finger ZZ-type and EF-hand domain containing 1)
- NTRK2 (neurotrophic receptor tyrosine kinase 2)
- RARB (retinoic acid receptor beta)
- PLEKHJ1 (pleckstrin homology domain containing J1)
- E2F4 (E2F transcription factor 4)
- PMM2 (phosphomannomutase 2)
- ACTG1 (actin gamma 1)
- PMP22 (peripheral myelin protein 22)
- ABCC6 (ATP binding cassette subfamily C member 6)
- ASGR2 (asialoglycoprotein receptor 2)
- PNLIPRP2 (pancreatic lipase related protein 2 (gene/pseudogene))
- AASDHPPT (aminoadipate-semialdehyde dehydrogenase-phosphopantetheinyl transferase)
- ATXN2L (ataxin 2 like)
- ZYX (zyxin)
- EPS8 (EGFR pathway substrate 8, signaling adaptor)
- ARHGEF3 (Rho guanine nucleotide exchange factor 3)
- GNAI2 (G protein subunit alpha i2)
- EHD1 (EH domain containing 1)
- DUSP1 (dual specificity phosphatase 1)
- HEPH (hephaestin)
- DDX27 (DEAD-box helicase 27)
